Organism: Homo sapiens
Source: Enrichr library RNAseq Automatic GEO Signatures Human
Set type: genes differentially expressed between conditions of a GEO RNA-seq study

Up-regulated or higher (250):
ACSS2, ACTA2, ACTG2, ADAM19, ADD3, ADGRA2, AHNAK, AHR, ALDH1A2, ALPK2, ALX4, ANO4, ANXA2, APBA1, APOE, ARMCX2, ARSJ, AVPR1A, B3GALT2, BCL9L, BDNF, BGN, BICC1, CA12, CACNA1C,
CACNA1G, CALD1, CAVIN1, CCDC3, CCN4, CD164, CD248, CD44, CDC42EP5, CDH11, CDKN2B, CH17-264B6.4, CLMP, COL11A1, COL12A1, COL1A1, COL1A2, COL3A1, COL5A1, COL6A2, COL6A3, COL8A1, COLEC12, CPZ, CRYAB,
CSPG4, CXCL12, CYTL1, DAAM2, DAB2, DACT3, DCN, DDR2, DKK2, DKK3, DSEL, DUSP7, EDIL3, EDNRA, EGFL6, EGFR, EHD2, EMILIN1, ENG, EPS8, F2R, F2RL2, FABP3, FAR2, FBLN2,
FBLN5, FBN1, FGF1, FIBIN, FILIP1L, FLNC, FLT1, FN1, FOSL2, FOXC1, FOXS1, FRMD6, FSTL1, GADD45B, GAS1, GJB2, GPR176, GREM1, HIVEP2, HLX, HMCN1, HOXA5, HOXD3, HSPB1, HSPB7,
IER5, IFI44L, IGFBP7, IL13RA1, IL32, IL4R, INHBA, ISLR, ITGA1, ITGA11, ITGAV, JPH4, KCNA1, KCNIP1, KCTD12, KITLG, KRT19, KRT8, LAMA2, LAMA4, LAMB1, LAPTM4A, LDHA, LGALS1, LGALS3BP,
LIF, LIMS2, LMNA, LMO7, LOXL2, LRRC32, LUM, MAB21L1, MAB21L2, MAMDC2, MAP1A, MARVELD1, MCAM, MEOX2, MFAP4, MGP, MICA, MICAL2, MICOS10-NBL1, MME, MMP14, MMP23A, MRC2, MSRB3, MSX1,
MSX2, MT1E, MT2A, MXRA5, MXRA5Y, MYADM, MYL3, MYO1C, NALCN, NCAM2, NFIA, NFIX, NIBAN2, NR3C1, NSG1, NTM, NUPR1, NYNRIN, OLFM2, OLFML2A, OLFML3, OR2A20P, PALMD, PAMR1, PAPSS2,
PAX1, PCDH7, PCOLCE, PDGFRB, PDLIM1, PDLIM4, PGF, PLXDC1, PMP22, POSTN, PPIC, PRKG1, PROCR, PRRX1, PRRX2, PRSS12, PRSS35, PTGES, PTGFRN, PTH1R, PTPRO, RAB11FIP5, RAB3B, RAB3IL1, RASL12,
RGS4, RRAS, RSPO3, S100A11, S1PR5, SAMD5, SCEL, SCG2, SCN2A, SCRG1, SEC24D, SELENOM, SERPINE1, SERTAD4, SGMS2, SH3BP5, SHISA4, SLC8A1, SLCO2A1, SLIT3, SMOC2, SNAI2, SOCS1, SOCS3, SPARCL1,
STING1, TAGLN2, TBC1D2, TBC1D2B, TENT5A, TGFBI, TGM2, TIMP1, TIMP2, TIMP3, TMEM119, TMEM26, TNC, TNS1, TRIM16, TRPC6, TSPO, TXNDC5, VASN, VGLL3, VWA1, ZCCHC24, ZIC1, ZIC4, ZMAT3

Down-regulated or lower (250):
ORC6, DSCC1, MAP3K13, SHISA9, PSD, PTPRN2, FREM1, TRIM71, GNG2, GINS4, KCNF1, FKBP5, TIE1, ADAMTS19, MTTP, SOX2, NUF2, PIP5K1B, PBK, ARC, SATB2, MID1, FANCD2, HOXA13, ZNF667,
RALGAPA2, KIF26A, MPP1, ADGRB1, DACH1, DENND11, UBE2E3, CKB, H2AC20, GDPD2, SLITRK4, KAT7, KCNC1, MYEF2, VXN, KDR, PPT2, GMNN, FAM184A, ZNF43, FANCG, LEPROTL1, GRB10, RPS26P6, PCSK2,
ARHGEF16, LPL, CELSR2, PCDH15, PSD3, WNT7A, NECTIN3, ALKAL2, MCTP1, SPP1, TUBA5P, CENPU, ZNF717, MLC1, PDE10A, USP44, CCDC150P1, DNMT3B, ABCG2, PCDH19, ST8SIA4, ZNF138, PRTG, ABTB2, GPRIN1,
PACC1, MOB3B, HUNK, KCNA3, TSGA10IP, SMOC1, NHSL1, DIO3, PCDH1, C9orf72, PTP4A3, GRK3, LGI1, VWCE, ZMYND8, CRH, SECISBP2, HMMR, PCSK6, RIMS2, TIAM1, OLIG1, PDE3B, FOXL2NB, CHST8,
ORC1, DCLRE1A, TCIM, NHSL2, ZNF322P1, SEMA5B, PHLPP1, CTD-3105H18.18, SYT2, RFX4, DSC2, PKN3, IRX2, ITGA6, FMC1-LUC7L2, RNF130, SLIT2, ITGB8, EML6, RUMY3, LHFPL3, RAPGEF5, NETO1, NLK, KCNK5,
CCDC138, PLCB2, MAPK10, SLC37A4, NR6A1, ABCB1, TDP1, CAMKV, NETO2, ITPRID2, PTPRZ1, DEPDC1B, MEIS2, PDE4B, ZDHHC2, TFPI2, CA14, PAX6, FOXL2, ESPL1, DPPA4, SPATA13, SOX3, EZH2, NRGN,
ARAP3, EPB41, ZDHHC23, PCDHGA10, E2F2, EPB41L4A, CHST11, BLM, RMI2, ZDHHC22, STXBP5L, FIGNL2, FANCI, UHRF1, SLC26A9, PDE1A, GREB1, SOX13, NKX6-1, TIMELESS, ZBTB16, KDM2B, HOXD13, ADGRF5P2, GCNT2,
TESMIN, PBX3, YPEL1, LDB2, MGAT5B, MTSS1, FSIP1, HMGN2P15, SFRP2, ELOVL2, RNF44, ARHGEF39, PPP1R16B, CDH5, NDNF, GREB1L, NLRP2, EXOC6, ADGRL2, CCDC88C, LLNLR-285B5.1, HOMER3, CPNE4, RTKN2, AGBL4,
GLUL, KIFC1, CD93, CRYBG2, SLC4A4, POLR2J2, HELLS, PTBP2, GJA4, CEBPZOS, PRDM1, LGALSL, PSRC1, SALL1, VGF, GPR19, EPHA4, RNF144A, WFIKKN1, CNTNAP3B, NRCAM, CENPH, RP5-850E9.3, SLC2A1, SOX21,
LIG1, SKIDA1, NRP2, KIF21A, NCAPH, BUB1, B3GALT5, TRIM48, ENPP2, NELL1, DNA2, CELSR1, MEIS1, FAM111B, TLR4, FOXP4, CDC7, CCDC85C, QTRT2, SLC18A3, DTL, CSNK1A1P1, PTCH1, PLEKHH1, RP11-110J1.2

Gene list: Smarca2 Lead Retargeting Smarca4 GSE122631 1
Study: GSE122631
